oxybenzone-6469
Homo sapiens, Harmonizome dataset CMAP Signatures of Differentially Expressed Genes for Small Molecules

Set type: small molecule perturbation
Association: gene-small molecule associations by differential expression of gene following small molecule perturbation
Measurement: gene expression by microarray

Increased expression (100):
C1orf54, CDK13, ARVCF, DYRK3, NR5A2, CRMP1, EDRF1, WHRN, IFIT1, DGCR8, FST, NUDCD3, VPS53, PLSCR4, B3GNT4, RPS4Y1, RNF17, KLF13, CABP1, CUZD1, KRT85, SSTR4, PTGDS, RDH8, CST1,
SYCE1L, ASAP3, GPNMB, TSPAN32, INHBE, FADS2, OSGIN1, GAD2, XYLB, N4BP2L1, ITGB3, RUFY3, TMEM242, SLC6A20, ZNF507, ZFHX2, MRC2, IGL, DNAI4, PLXDC1, ATP1A2, NEURL1, FYB1, LILRB3, UNC5B,
MAN1A2, BMP8B, MR1, NF1, CYP2B7P, RGS12, C2, EFNB3, CSN3, PAX2, ALDOB, VPS13D, EIF2AK1, FOXG1, MDM2, HMGN5, DLX2, CHST3, FLJ11292, RYR1, OPRL1, ASCL1, NUDT6, NEK9, DSC3,
CYP3A5, SSPN, CDK6, OPRM1, CTSS, TRIM21, MUC5AC, MERTK, MANBA, BHLHE40, QTGAL, OASL, SERPINB5, ZNF222, DDX60, MYL4, CA9, HTR1F, EIF4G2, MIER2, MAPK7, ADCK2, VCAN, SNAPC2, EXOC7

Decreased expression (98):
- ABL2 (ABL proto-oncogene 2, non-receptor tyrosine kinase)
- ACSF2 (acyl-CoA synthetase family member 2)
- AFAP1 (actin filament associated protein 1)
- AMPH (amphiphysin)
- ANKRD13C-DT (ANKRD13C divergent transcript)
- ANKRD2 (ankyrin repeat domain 2)
- ANKZF1 (ankyrin repeat and zinc finger peptidyl tRNA hydrolase 1)
- ARHGEF1 (Rho guanine nucleotide exchange factor 1)
- ARHGEF28 (Rho guanine nucleotide exchange factor 28)
- ATAD5 (ATPase family AAA domain containing 5)
- BAP1 (BRCA1 associated deubiquitinase 1)
- BMP15 (bone morphogenetic protein 15)
- CACNA1H (calcium voltage-gated channel subunit alpha1 H)
- CALB2 (calbindin 2)
- CALCOCO1 (calcium binding and coiled-coil domain 1)
- CD3D (CD3 delta subunit of T-cell receptor complex)
- CENPT (centromere protein T)
- CLIC2 (CLIC family member 2)
- CLSPN (claspin)
- COL9A2 (collagen type IX alpha 2 chain)
- CORO7 (coronin 7)
- CUL9 (cullin 9)
- CXXC4 (CXXC finger protein 4)
- CYP1A1 (cytochrome P450 family 1 subfamily A member 1)
- CYP26A1 (cytochrome P450 family 26 subfamily A member 1)
- DDX54 (DEAD-box helicase 54)
- DNAJA4 (DnaJ heat shock protein family (Hsp40) member A4)
- DNAJC17 (DnaJ heat shock protein family (Hsp40) member C17)
- DNAL4 (dynein axonemal light chain 4)
- EFNA3 (ephrin A3)
- ENTPD7 (ectonucleoside triphosphate diphosphohydrolase 7)
- EPHA2 (EPH receptor A2)
- EPHX1 (epoxide hydrolase 1)
- FAABTP (fatty acid amide binding transmembrane protein)
- FBXO31 (F-box protein 31)
- GPC3 (glypican 3)
- GPX2 (glutathione peroxidase 2)
- GSTA4 (glutathione S-transferase alpha 4)
- H2AC14 (H2A clustered histone 14)
- H2AC16 (H2A clustered histone 16)
- HIRA (histone cell cycle regulator)
- HOXC4 (homeobox C4)
- HP1BP3 (heterochromatin protein 1 binding protein 3)
- HYAL2 (hyaluronidase 2)
- INCENP (inner centromere protein)
- INO80D (INO80 complex subunit D)
- IPO8 (importin 8)
- ITGA3 (integrin subunit alpha 3)
- KHDRBS2 (KH RNA binding domain containing, signal transduction associated 2)
- KIAA0894
- KIFAP3 (kinesin associated protein 3)
- KLF3 (KLF transcription factor 3)
- LOC390998
- LOXL3 (lysyl oxidase like 3)
- LRP6 (LDL receptor related protein 6)
- LYPD1 (LY6/PLAUR domain containing 1)
- LYPLA2P1 (LYPLA2 pseudogene 1)
- MADCAM1 (mucosal vascular addressin cell adhesion molecule 1)
- MCC (MCC regulator of Wnt signaling pathway)
- MRPL41 (mitochondrial ribosomal protein L41)
- MTERF4 (mitochondrial transcription termination factor 4)
- NELL2 (neural EGFL like 2)
- NLRX1 (NLR family member X1)
- NOS1AP (nitric oxide synthase 1 adaptor protein)
- NPTX1 (neuronal pentraxin 1)
- NUDT18 (nudix hydrolase 18)
- OGDH (oxoglutarate dehydrogenase)
- OPA3 (outer mitochondrial membrane lipid metabolism regulator OPA3)
- OPRPN (opiorphin prepropeptide)
- PDK1 (pyruvate dehydrogenase kinase 1)
- PLD3 (phospholipase D family member 3)
- PRKACG (protein kinase cAMP-activated catalytic subunit gamma)
- PRRG4 (proline rich and Gla domain 4)
- PRSS50 (serine protease 50)
- RAB3IL1 (RAB3A interacting protein like 1)
- REEP4 (receptor accessory protein 4)
- RNF121 (ring finger protein 121)
- RNF208 (ring finger protein 208)
- RPAP2 (RNA polymerase II associated protein 2)
- RPL23AP32 (ribosomal protein L23a pseudogene 32)
- RPS6KA4 (ribosomal protein S6 kinase A4)
- SECTM1 (secreted and transmembrane 1)
- SLC38A12 (solute carrier family 38 member 12)
- SLC4A2 (solute carrier family 4 member 2)
- TAOK1 (TAO kinase 1)
- TARP (TCR gamma alternate reading frame protein)
- TINF2 (TERF1 interacting nuclear factor 2)
- TRIP10 (thyroid hormone receptor interactor 10)
- TTBK2 (tau tubulin kinase 2)
- UBQLN4 (ubiquilin 4)
- URM1 (ubiquitin related modifier 1)
- VAV1 (vav guanine nucleotide exchange factor 1)
- VEZT (vezatin, adherens junctions transmembrane protein)
- WDR25 (WD repeat domain 25)
- ZNF324 (zinc finger protein 324)
- ZNF423 (zinc finger protein 423)
- ZNF862 (zinc finger protein 862)
- ZSWIM1 (zinc finger SWIM-type containing 1)
